Organism: Homo sapiens
Source: Enrichr library LINCS L1000 Chem Pert Consensus Sigs
Set type: genes differentially expressed after treatment with a drug or compound
Resource: https://maayanlab.cloud/sigcom-lincs/#/Download

Up-regulated or higher (246):
MRPS30 LPL DNAJB14 NR2F2 FABP4 PHACTR2 SPON2 SUSD5 ADIRF HSPA1A CD38 PMM2 SLCO4A1 C4BPA MRPL13 PLK2 MYC IPO13 ING3 OPN3 SPOCK1 FKBP11 NPTX2 SERPINF1 UCHL3
RNASE1 PTGER4 CXCL14 P2RX5 UCP2 STON1 GPNMB NCAPD3 EVA1B STK17A CALCA PNMA8A POLG2 SLC75A1 ASCL1 KPNA2 SLC4A2 ELOC DLC1 AKAP7 ANGPTL2 DUSP7 EPHB3 BGN MTERF3
FRZB LAMP5 TUBGCP3 ADCY9 KLK11 PDGFRA ZBTB20 SLC24A3 CILP CKS2 MTUS1 HAUS3 REXO2 VPS13A TSPAN12 MRPL19 CHI3L1 MSANTD2 FOXD1 NAA40 CCNB2 DUSP11 ST6GALNAC5 TIMP1 USP6NL
CP SPINK1 XYLT1 HSPA8 PLA2G2A MGAT2 CNDP2 CTSK VCAM1 SMC1A FILIP1L NAT1 UBE2S S100A4 STAB1 IFI27 MSMB CRY1 TMEM176A LYZ RNF6 DNAJA3 GAREM1 SACS GAS1
GEM A2M MRPL34 MPPED2 HOXC10 FGA NOTCH1 MAGED1 REV3L MOB4 REEP1 RPN1 TM9SF3 NOAZFP KCTD9 PLXND1 TRAPPC3 CDKN2A SPP1 EML3 MMP2 DSG3 COPS5 SCRG1 FGB
MGLL DDX39A COL5A2 FEN1 PFDN2 SYNM TMEM158 DNAAF2 CCDC86 AMIGO2 KANK1 HSPB8 ASPN SAR1B SKP2 DDX3X TNFRSF25 PPP2CA LGALS3BP HAPLN1 PLAAT3 PTGIS SACM1L TGFBI RAB29
FIS1 MCOLN1 ARMCX1 LRP8 DENND1B REV1 MRPS2 MLLT11 REX1BD KAT2B PTP4A3 TIMM17A GAL TMED5 ADRB2 ZMPSTE24 EIF1AX SDF2L1 TMEM123 CD320 MYBL1 RGS5 LDB2 AASDHPPT ELAC2
CIAPIN1 SCAF4 LPAR6 NPY1R MGP ITIH5 TFF3 PTPRN2 VTCN1 SLC46A3 LSM5 DIXDC1 PFDN4 TMEM70 PDGFRL NCOA2 PDLIM3 MICU2 CALHM2 THAP11 HOXC6 RABEP2 NNMT STUB1 SMAD7
RBM15 POSTN JCHAIN GLRX2 PTN CLIC5 DBF4 CD36 CEACAM5 AKR1C3 TYMS SASH1 SMS PTS ADRM1 SLC30A1 NME3 SMTN ISCA1 COL4A1 CXCL6 ISOC1 PDLIM5 FGFR1 STK26
PSMA2 HOXB2 SMYD3 SLC35D1 GNAS PCLAF KRT23 RTN2 TMEM100 CHRDL1 NDUFAF4 TMEM176B ACAT1 SOD3 SCN3A POLE2 SLC2A6 KIF5B IGF1 SLC26A2 MSLN

Down-regulated or lower (245):
GSTZ1, BPHL, ID3, ARNT2, TNIP1, PGD, CD40, CCR7, CYBB, STARD3, CST6, ZIC1, POLD4, SLC25A14, SMC6, S100A9, PLP1, IVNS1ABP, CAPZB, FCN1, DAZAP2, CYBRD1, CSGALNACT1, TOMM20, LTF,
CNN2, SHTN1, EIF3D, ALDOA, CA2, CSDE1, S100A12, PBX1, JOSD1, KDM3A, PADI2, PEBP1, APOBEC3A, RRP12, DEFA4, MARCKS, PARD3, FLNB, NR4A2, TNFAIP2, RARRES1, PER3, COPA, TPM4, IFITM1,
IL2RG, PGLYRP1, ANXA3, MARCKSL1, XRCC5, LTBP1, SLC7A7, LITAF, CDA, NVL, GRB7, CSTA, HAUS4, ADM, PHACTR4, ADD3, PADI4, USP11, MAP1B, MKNK2, MMP8, DSP, MLF1, RBM3, ABLIM1,
DKK1, SELL, F2RL1, BNIP3L, CFAP298, GPM6A, DCTD, KRT8, PON3, CALM3, PTPRF, ARRB2, SVIL, PLIN3, BAMBI, PAK1, SLC67A1, CDKN1A, TFDP2, NIPSNAP1, TUBB2A, SLC4A1, TTC3, LY75, MOCOS,
MGAM, KRT81, ACP6, NLRP2, B4GALT4, TKTL1, MAL, EIF4B, TSC22D1, DHRS3, PGAP3, TSPAN31, HSD11B2, C5AR1, ADGRE1, CEMIP, FOXN3, LCP1, NRN1, RCAN1, OXA1L, CXCL9, CLCN3, MAP1LC3B, P2RY13,
GLG1, AKR7A2, EIF3L, EMX2, EREG, ALDH5A1, LAMP3, AUTS2, DDIT4, NCF2, HLA-DQA1, FGFR3, LTA4H, ANO10, DEFB1, ESRP1, FPGS, TMOD3, PEG3, STXBP2, FOSB, SERPINB6, PSAP, F3, CAMK2N1,
KLF9, ABCG2, CYFIP1, APOBEC3B, SELENBP1, FCGBP, CHEK1, FAM171A1, MPO, CCNB1IP1, DCTN2, HLTF, NQO1, BPI, CEACAM6, CLCA2, KYNU, SELENOP, TREM1, FOSL2, DRC9, CXADR, CDH3, ETHE1, PDP1,
ANXA11, TNFAIP3, GDI2, ETFB, SLC22A4, NPC2, DIRAS3, MT1X, SPINT2, PLBD1, CIRBP, AIF1, POLR2I, GALNT12, AK4, SET, TSC22D3, S100A7, SLC7A11, RHOB, RSL1D1, DNAJC22, RCN1, ACOX2, ENO2,
FSCN1, CAST, KLF6, ERAP2, CKAP4, CKB, RFC2, SNAP25, ARG1, CTSS, CUL4B, PDE4B, ALCAM, SEMA3C, PRDX6, RMND1, NEBL, THEMIS2, GNA13, AQP3, VAT1, RIOK3, CS, RNF167, CDC42,
TP53, CEACAM8, NQO2, ATF3, CPD, IDE, CD59, ARHGAP26, TACSTD2, CLC, PER1, RASSF2, TCL1A, CST7, CAMP, ALDH6A1, FPR1, OGA, RAB13, CLDN8

Set: Resatorvid
